Organism: Homo sapiens
Source: Enrichr library LINCS L1000 CRISPR KO Consensus Sigs
Set type: genes differentially expressed after knockdown, knockout, mutation or overexpression of the named gene
Resource: https://maayanlab.cloud/sigcom-lincs/#/Download

Up-regulated or higher (248):
TRAF1, PDE1A, SERPINB9, AGT, MGP, RGS5, SLC2A10, KLF9, MYBPC1, CRIP1, RIDA, CSRP2, MCAM, MUC16, CXCL6, ARMCX2, RBM3, DCLK1, RPS5, NID1, PDE4B, MAP2K6, CDH5, AMZ2, CSTA,
LXN, CEP170, LANCL1, MYL6B, LAMP3, CXCL14, PLPBP, LMO4, MT1G, CXCL12, LPL, BDH2, NIPSNAP1, ARHGAP29, MT1E, GSTA4, ABCA8, ANXA1, PITPNC1, PSMB9, ITPRID2, THBD, MDFIC, CHEK2, PRKCQ,
TSPAN31, IFI44L, F2R, NDUFB5, STK17A, ZDHHC6, RBP1, UBE2E3, LDB2, ADIPOQ, TSPAN7, MAFB, PLVAP, PLP1, EDN3, SNCA, ACAT1, IFI44, MOCS2, MT1HL1, MEOX2, CRABP2, CD200, LTF, ATF3,
EGR3, ALDH1A3, TNC, SPARCL1, PLTP, CPM, SAT1, IFIT1, GPR37, CD59, DEFB1, SKP1, PLGRKT, IGFBP2, TMEM47, RGCC, CCL19, CFB, CRYAB, VCAN, NDN, LGALS1, TCIM, TUBA1A, DRC9,
SERPINI1, NES, PIP, STOM, ANPEP, GPX1, PUF60, CX3CL1, MT1H, MX1, LRIG1, RSAD2, SKAP2, UGT2B28, COX7A1, WWTR1, TACSTD2, NDRG2, LPAR1, RPL36, DMAC2L, TRIM22, PSMD10, SMARCA1, PDE2A,
CHRDL1, ADH1B, CD40, GNG11, CNN3, BCL2A1, ERAP2, MRPL15, EBP, EAPP, ERGIC2, FSTL1, FAS, TDP1, FZD6, GABARAPL2, FGF13, GPM6B, GPX7, RFTN1, TM7SF2, QDPR, RPA3, PSMB8, CLDN5,
TSPYL5, PTK2, CD36, LY86, NFIB, MT1X, SFRP1, PROM1, ELF5, RAPGEF5, NPY1R, QKI, F8, LMO2, SPARC, GRB7, NTRK2, GGH, FTO, CLDND1, HEY1, RGS1, NMI, CA2, APOBEC3B,
TPBG, ADGRL4, RRAGD, TSPAN3, ALDOC, TMT1A, CXCL5, LPAR6, FAM107A, RASSF2, PLPP1, C3, PLSCR1, CTSH, GOLT1B, PPP1R16B, IKZF1, TNFSF10, RCN1, CXCL8, CD53, GCA, KCNJ2, VWF, FABP7,
MMD, TYRP1, ADAT1, CXCL1, SRPX, TMEM230, IFI27, TP53I3, IMPDH2, LHFPL6, IFIT3, GIMAP6, ISG20, IDE, LYPLA1, ADIRF, ICAM2, PALMD, GABRP, CLU, ATP6V1H, TCN1, HBB, ADD3, PDGFD,
PPP3CA, BBOX1, RCAN1, MT1F, PIGP, MTUS1, FABP5, SORD, ASPH, IL15, EHF, CD93, DHTKD1, MAL, PEX2, HLTF, FABP4, PLAT, BTG3, GATM, CHMP1B, TBC1D4, IDI1

Down-regulated or lower (245):
ABCC1, ABCC10, ABCC3, ABHD2, ACAN, ACTN4, ADORA2B, AGAP1, AGR2, AGRN, AKR1B10, AKR1C1, AKR1C2, AKR1C3, ALDH2, AMIGO2, AMOTL2, ANXA4, AOC1, ARHGAP22, ARID1A, ATP10B, AUTS2, BAD, BAG3,
BASP1, BAZ2A, BCAM, BCAS1, BGN, BLNK, BRD2, BRD4, C4BPB, CA12, CAPN2, CASD1, CASP10, CBX4, CD9, CDH17, CEACAM6, CHD8, CHI3L1, CHST2, CLCA1, CLIC3, CLTB, COL2A1, COL9A2,
COMP, CPTP, CREB3L2, CRTAC1, CTSD, CTSE, CTSZ, CUX1, CYBB, DACH1, DAPK1, DDAH1, DENND1B, DGCR8, DMTF1, DNAJA3, DNAJB14, DNMT1, DSE, DSP, DUOX2, DYNC1LI2, EFHD2, EIF1AX, EIF3A,
ELF4, ENC1, ENO2, ENPP1, EPN2, EPS8L2, EPS8L3, ESRP2, EXT1, EZR, FBLN1, FBP1, FGFR3, FN1, FNDC3B, FOXD1, FOXF2, FTH1, GAL, GAREM1, GATA6, GLOD4, GLS, GNA11, GPR17,
GPX2, GSE1, GSPT1, GTF3C1, HEPH, HIP1R, HK2, HLA-DQA1, HMGCS2, HSD17B2, HTRA1, IMPA2, IPO13, IRS1, ITGBL1, ITPR3, JMJD6, JUP, KHSRP, KIAA0513, KIF1A, KRAS, KRT18, KRT20, KRTAP1-1,
LGALS4, LPCAT1, LPIN2, LRP8, LRRC15, LYN, MAP3K5, MAP7, MAZ, MBOAT7, MBP, MED13, MEST, MICAL2, MICALL2, MINK1, MKRN1, MMP12, MMP2, MPRIP, MTA1, MTCL1, MYBL1, NADK, NBPF10,
NDRG1, NELL2, NFATC3, NKX3-1, NOTCH1, NRXN2, NVL, NXN, P3H2, PBX3, PCP4, PDGFRA, PERP, PFKP, PHACTR2, PHLDA2, PIEZO1, PIM1, PLEKHM1, PLXNB2, PMM2, POFUT2, PPP2R5E, PRKCZ, PRPF8,
PTCH1, PTPRE, RAB8A, RABEP2, REEP1, RERE, RHBDF1, RNF40, RPRD2, RRBP1, RXRA, S100A8, SCN3A, SDC1, SEC31A, SEMA3C, SF3A2, SFN, SHB, SLC25A14, SLC2A1, SLC35D1, SLC38A1, SLC3A1, SLC67A1,
SLC7A5, SLIT2, SMAD7, SMC1A, SNRNP200, SNX7, SPINK1, STAG2, STC2, STEAP3, STK26, STK38, SULF1, SULT1C2, SUSD5, SYNGR3, SYNJ2, TAX1BP3, TCAF1, TENT4A, TES, TFF2, TGFBI, TGOLN2, TIMM22,
TLN1, TM9SF3, TNS3, TPSAB1, TPSB2, TRIB3, TSC2, TTC38, TUFT1, TXNIP, UBA1, UBE2G1, USP47, USP7, VDAC1, VEGFA, VNN1, ZC3HAV1, ZFP36L2, ZNF12

Set: SLC6A5
